Gene list: LJP007 MCF7 24H-KW-2449-10
Species: Homo sapiens
Database: Enrichr library LINCS L1000 Chem Pert
Set type: genes differentially expressed after treatment with a drug or compound
Resource: https://clue.io/

Up-regulated or higher (71):
AGR2, APOD, AREG, ARHGAP29, BTG2, CCN1, CCN2, CCND2, CEACAM6, CHGB, COL15A1, CXADR, DARS1, DUSP4, EDN1, FADS2, FASN, FN1, GALNT7, GNG11, GTF2H2B, H3-3B, HMGCS1, HSD17B11, IFI6,
IGFBP7, INSR, IRS1, IRS2, ITGB5, MFAP5, MMP7, MT1E, MYO6, NEBL, NFIB, NR4A2, NT5E, P4HTM, PIH1D1, PILRB, PIP, PTP4A1, QPCT, RGS5, RNASET2, RRP12, SCGB1D2, SCGB2A2, SERPING1,
SGK1, SH3BP5, SIK1, SLC35F2, SLC39A6, SQLE, STC1, SYBU, TFAP2B, TFF1, TFPI2, THBS4, TMEM50A, TNC, TNNT1, TRIM2, VCAN, VCL, VIM, WDTC1, YPEL5

Down-regulated or lower (39):
- AUTS2 (activator of transcription and developmental regulator AUTS2)
- TUSC3 (tumor suppressor candidate 3)
- NDN (necdin, MAGE family member)
- TSPYL5 (TSPY like 5)
- SERPINA1 (serpin family A member 1)
- VGLL4 (vestigial like family member 4)
- EIF5 (eukaryotic translation initiation factor 5)
- ARMCX6 (armadillo repeat containing X-linked 6)
- AKR1C2 (aldo-keto reductase family 1 member C2)
- CEMIP (cell migration inducing hyaluronidase 1)
- ACOT7 (acyl-CoA thioesterase 7)
- GABPB1 (GA binding protein transcription factor subunit beta 1)
- LMO4 (LIM domain only 4)
- GUCY1A1 (guanylate cyclase 1 soluble subunit alpha 1)
- POLE2 (DNA polymerase epsilon 2, accessory subunit)
- TCP1 (t-complex 1)
- MRPL19 (mitochondrial ribosomal protein L19)
- SHC1 (SHC adaptor protein 1)
- COTL1 (coactosin like F-actin binding protein 1)
- GCH1 (GTP cyclohydrolase 1)
- PCNA (proliferating cell nuclear antigen)
- GPM6B (glycoprotein M6B)
- KIF14 (kinesin family member 14)
- FABP5 (fatty acid binding protein 5)
- ASF1A (anti-silencing function 1A histone chaperone)
- MRPL15 (mitochondrial ribosomal protein L15)
- SPINK1 (serine peptidase inhibitor Kazal type 1)
- PITX1 (paired like homeodomain 1)
- PLEKHF2 (pleckstrin homology and FYVE domain containing 2)
- RAE1 (ribonucleic acid export 1)
- FOXF1 (forkhead box F1)
- HPGD (15-hydroxyprostaglandin dehydrogenase)
- FSCN1 (fascin actin-bundling protein 1)
- AKR1C3 (aldo-keto reductase family 1 member C3)
- PHGDH (phosphoglycerate dehydrogenase)
- CEBPA (CCAAT enhancer binding protein alpha)
- TOX (thymocyte selection associated high mobility group box)
- G3BP1 (G3BP stress granule assembly factor 1)
- AKR1C1 (aldo-keto reductase family 1 member C1)
